# TTP BMDM Knockout GSE78209

Organism: Mus musculus
Source: Enrichr library RNA-Seq Disease Gene and Drug Signatures from GEO
Set type: genes differentially expressed between conditions of a GEO RNA-seq study
Resource: http://www.ncbi.nlm.nih.gov/geo/

Up-regulated or higher (499):
Abca1, Abcc1, Abcg1, Abi3, Abr, Acod1, Acp2, Acp5, Acsl1, Actb, Actg1, Actr3, Adam8, Adar, AI607873, Aif1, Akr1a1, Aldoa, Anxa1, Anxa2, Anxa4, Anxa5, Aoah, Ap1b1, Ap2s1,
Apoe, Arap1, Arhgdib, Arpc1b, Arpc2, Arpc5, Ass1, Atosb, Atox1, Atp13a2, Atp5mc2, Atp5pd, Atp6v0c, Atp6v0e, Atp6v1b2, Atp6v1e1, Axl, B2m, Treml6, BC037034, Bcl3, Bst2, C1qa, C1qb, C1qc,
C3, C3ar1, C5ar1, Calm1, Calr, Camta2, Capza2, Card19, Cav1, Ccdc86, Ccl2, Ccl3, Ccl5, Ccl6, Ccl7, Ccl9, Ccr5, Cd300ld5, Cd302, Cd47, Cd52, Cd53, Cd5l, Cd68, Cd72,
Cd74, Cdc42, Cers6, Cfl1, Cfp, Ckb, Clcn7, Clec12a, Clec4a1, Clec4d, Clec4e, Clta, Cmip, Cmklr1, Cmpk2, Cndp2, Coa5, Col18a1, Cope, Cox5a, Cox5b, Creg1, Csf1r, Csf2ra, Csf2rb,
Csf2rb2, Cst3, Cstb, Ctsc, Ctsl, Ctss, Ctsz, Cxcl10, Cxcl16, Cxcl2, Cyba, Cybb, Daxx, Dck, Dhx58, Dtx3l, Dusp1, Dynll1, Ecm1, Eef1a1, Efhd2, Ehd1, Ehd4, Eif3g, Eif4a1,
Eif5a, Ell2, Eloa, Eng, Eno1, Entpd7, Epb41l1, Epsti1, Erdr1x, Esd, Evi2a, Evl, Ezr, Fam20c, Fau, Fcer1g, Fcgr1, Fcgr2b, Fgr, Folr2, Ftl1, Fyb1, Gapdh, Gbp2, Gclm,
Gda, Glipr1, Glrx, Atp6-ps, GM11518, Gm12481, Gm12715, Pira1, Rpl35rt, Gm20431, Btf3-ps1, Gvin2, Ifi206, Gm5148, Gm5431, Gvin4, Gm9843, Gmfg, Gng5, Gpr137b, Gpr84, Grina, Gsap, Gvin1, H2-D1,
H2-K1, H2-Q7, H2-T22, H2-T23, Hck, Helz2, Hmox1, Hspa5, Hspa8, Icam1, Id2, Ifi203, Ifi204, Ifi205, Ifi27l2a, Ifi35, Ifi47, Ifit1, Ifit2, Ifit3, Ifitm2, Ifitm3, Ifngr2, Igf2bp2, Igsf6,
Igtp, Il18bp, Il1rn, Il2rg, Il4ra, Il7r, Irf5, Irf7, Irgm1, Irgm2, Isg15, Itga5, Itgal, Itm2b, Jund, Klf7, Lair1, Larp1, Lcp1, Lcp2, Lgals3, Lgals3bp, Lgals9, Lilrb4b, Lilrb4a,
Limd2, Litaf, Lpl, Lrrc25, Lst1, Ly6e, Ly6a, Lyn, M6pr, Mafb, Mapkapk2, Marcksl1, Mcl1, Mdm2, Mif, Mink1, Mmp12, Mmp14, Mmp9, Ifi211, Mov10, Mrpl52, Ms4a14, Ms4a6b, Ms4a6c,
Ms4a6d, Ms4a7, Msr1, Msrb1, mt-Co2, mt-Co3, Mthfr, Mtpn, Mvp, Myl12a, Myl6, Myo1e, N4bp1, Naca, Nadk, Nampt, Ncf4, Ndufa3, Ndufa7, Nfe2l2, Nfkb2, Nfkbia, Nfkbie, Ninj1, Npc2,
Nphs1, Npy, Nr1h3, Nrp2, Nrros, Nxpe5, Oas1a, Oas1g, Oas2, Oas3, Oasl1, Oasl2, P2rx4, Parp12, Parp14, Pdpn, Pfkfb3, Pfn1, Pgd, Pgk1, Phf11d, Pid1, Pik3ap1, Pilra, Pira2,
Pirb, Pitpna, Pkm, Pla2g7, Plbd2, Pld3, Plek, Plekhg2, Plin2, Pltp, Plxna1, Pnp, Pofut2, Prdx1, Prdx2, Prdx5, Psma5, Psma7, Psmb10, Psmb8, Psmd8, Psme1, Psme2, Ptafr, Ptprj,
Ifi213, Ifi209, Rab1b, Rab5c, Rab7, Ralgds, Rap1b, Rasa4, Rasgef1b, Rassf4, Rgl1, Rhog, Rigi, Rnasek, Rnf114, Rnf149, Rnf213, Rnh1, Rnpep, RP24-560O24, Rpl10, Rpl11, Rpl13, Rpl14, Rpl14-ps1,
Rpl17, Rpl18, Rpl18a, Rpl19, Rpl21, Rpl23a, Rpl24, Rpl26, Rpl27, Rpl27a, Rpl28, Rpl29, Rpl31, Rpl32, Rpl37a, Rpl37rt, Rpl38, Rpl39, Rpl41, Rpl6, Rpl7, Rplp1, Rplp2, Rps11, Rps12,
Rps12-ps3, Rps13, Rps14, Rps15a, Rps16-ps2, Rps17, Rps18, Rps19, Rps21, Rps23-ps1, Rps24, Rps25, Rps26, Rps27, Rps27a, Rps28, Rps29, Rps3a1, Rps6, Rps8, Rrbp1, Rsad2, Rtp4, S100a10, S100a6,
Saa3, Samd9l, Samhd1, Sash1, Sdc1, Sdc3, Sdcbp, Selenop, Sema4d, Serpinb8, Sh3bp1, Shisa5, Siglec1, Sirpa, Slamf8, Slamf9, Slc11a1, Slc15a3, Slc16a10, Slc16a3, Slc25a11, Slc25a22, Slc29a3, Slc2a1, Slc35f6,
Slc37a2, Slc38a12, Slc3a2, Slc43a2, Slc48a1, Slc6a8, Slc7a8, Slfn2, Slfn5, Slfn8, Sod2, Sp100, Sp110, Spi1, Sppl2a, Sqstm1, Srgn, St3gal1, Stat1, Stat2, Stat3, Susd6, Syk, Syn1, Taldo1,
Tank, Tapbp, Tcirg1, Tgfb1, Tgfbi, Tgif1, Tgm2, Tgtp2, Timm10b, Tlr1, Tlr2, Tmbim4, Tmbim6, Tmem86a, Tmsb4x, Tnfaip2, Tnfrsf1b, Tomm6, Tor1aip1, Tor1aip2, Tor3a, Tpi1, Tpm4, Traf1, Trafd1,
Trex1, Trim25, Trim30a, Txn1, Tyrobp, Uba52, Ubald1, Ube2l6, Ube2q1, Ubl5, Usp18, Vamp8, Vapa, Vasp, Vim, Wdr1, Wfdc17, Xaf1, Xdh, Xylt2, Ywhag, Zbp1, Zmiz2, Znfx1

Down-regulated or lower (499):
Stab1, Rbl1, Kpna2, Mcm7, Gm15500, Cat, Cherp, Ogdh, Dgkd, Tox2, Dhcr24, Kif11, Gpnmb, Mapk3, Slc35a4, Dnmt1, Oaz1, Heatr5a, Jpt2, Aaas, Actn4, Ube2s, Rtn3, mt-Co1, Grn,
Gusb, Rps5, Wnk1, Selenon, Calm3, Lamtor1, Srrm2, Rpa1, Cd300ld3, Cdkn1a, Myo1c, Atp5f1b, Adam15, Ptbp1, Ube2v1, Itga6, Tecr, Zyx, Atad2, Map4, Hipk1, Rps20, Ybx1, Hexb, Gna13,
Rac1, Racgap1, Rpl4, Nap1l1, Fmnl1, H2ax, Atxn2l, Cap1, Serinc3, Mmd, Fads2, Gas6, Ddb1, Rpn1, Itga4, Fkbp1a, Ighm, Cln6, Tmem106a, Hnrnpf, Camk1, Ywhae, Pea15a, Tuba1b, Hnrnpk,
Dennd5a, Srrm1, Mbnl1, Lipa, Rpl3, Rpl13a, Trp53inp2, Blnk, Mta1, Gpx1, Rpl7a, Plekhm1, Uhrf1, Cadm1, Ubqln2, St6gal1, Gnas, Ago2, Myo5a, Gyg1, Gnpda1, Asf1b, H2az1, Dag1, Gtse1,
Edem1, Alox5ap, Eef2, Pdcd6ip, Plau, Lamp2, Cdk2, Ripor1, Ubap2, Pacs1, E2f7, Gm28437, Ipo5, Sqle, Tnfsf12, Rpn2, Srcap, Arrb1, Plxnc1, Plxnb2, Parp1, Sgpl1, Eif4ebp2, Tmem131, Nucb1,
Lig1, Emp3, Flna, Acly, Mrtfa, Iqgap3, Pik3cg, Add3, Ftl2-ps, E2f8, Csrp1, Mki67, L1cam, Ubc, Iqsec1, Cd33, Zmiz1, Atp6v0a1, Bub1b, Kif18b, Ube2c, Peak1, Lrrc8c, Ccna2, Ncf1,
Ftl1-ps1, Ctsb, Sec14l1, Tln1, Itgb5, Tmem109, Ncaph, Atp1a1, Tubb4b, Elovl5, Arsb, Atp13a3, Eif4g1, Dazap2, S100a11, Gm13436, Zfp414, Wdr26, P4hb, Nt5dc2, Pclaf, Rpl8, Plk1, Mt1, Hjurp,
Tpp1, Pi4ka, Bckdk, Trem2, Nceh1, Ssr3, Sf3b4, Fam120a, Rhoa, Apbb1ip, Rpsa, Gsn, Aplp2, Elmo1, Prrc2c, R3hdm2, Asap1, Prpf8, Tk1, Ipo9, Atp5po, Top2a, Selplg, Kdelr1, Cyb5r3,
Ctdsp1, Laptm5, Gltp, Tuba1a, Ctdsp2, Iqgap1, Prkacb, mt-Nd2, Cx3cr1, Ank, Parvb, E2f2, Cdca3, Dhrs3, Pf4, Pcp4l1, Hcfc1, Tpt1-ps3, Insig1, Chd9, Tcf19, Lsm2, Arhgap21, Mast2, Atf4,
Mdh2, Zfp36, Angptl2, Pmp22, Anapc11, Rps10, Pcdhgc3, Rrm1, Ccnb1, Man2b1, Mrc1, Rere, Anpep, mt-Cytb, Dhcr7, Ccnd1, Gm29216, Tfdp1, Plp2, Wdfy3, Ppia, Hmgn2, Gabarap, S1pr1, Scpep1,
Emp1, Rin3, Dock2, Reep3, Tkt, Birc5, Smarcc2, Lamp1, Arpc3, Atp1a3, Gng2, Cenpa, Tubb5, Rnf26, Abhd12, Eif4g2, Plekho2, Kpnb1, Cltc, Fdps, Dpagt1, Numa1, Stx2, Cd14, Tpcn1,
Macf1, Nrp1, Rbpj, Gm28661, Fads1, Hmgb2, Arhgdia, Cd9, Raph1, Ckap2l, Pole, Tagln2, Cnot1, Pigt, Wasf2, Ptma, Hmga1, Ncoa3, Anln, Rac2, Gm10175, Raver1, Aurkb, Sf1, Pgam1,
Slco4a1, Ndc1, Epb41, Crip1, mt-Nd4, Stmn1, Topbp1, Srebf2, Rangap1, Khsrp, Ssrp1, Myadm, Arhgap1, Esyt1, Hexa, Tpx2, Tubg1, Slc29a1, Tmsb10, Fasn, Mcm6, Prr11, Foxm1, Prrc2a, mt-Nd1,
Anp32b, Mcm2, Lgals1, Lsp1, Trp53, Nfic, Arhgef6, R3hdm1, Setd1a, Dcaf7, Rad21, Canx, Scd1, Rab11b, Fxyd5, Kmt2e, Mtrnr2l7, Rfc2, Psap, Rbbp4, Atp6ap1, mt-Nd5, Srebf1, Alcam, Gm12918,
Coro2a, Ubap2l, Serf2, Gdi2, Ptms, Slc12a6, Arl6ip1, Ids, Cdc25b, Gm10275, Cd93, Nucks1, Huwe1, Celf2, Dab2, Pcna, Aldh9a1, Tpd52, Igfbp4, Rps6ka3, Ppp2r1a, Cpd, Pacs2, Dock8, Rnf44,
Anapc1, Itgam, Pdia3, Vat1, Tmed10, Atp1b3, Hsp90b1, Cdk4, Ccnb2, Slc38a2, Itm2c, Polr2a, Rgs10, Aldh2, Lmf2, Rnase4, Lars2, Ahnak, Tns1, Cbx5, Slc6a6, Cep85, Pom121, Mospd3, Fth1,
Lyz2, Spp1, Gm15427, Cnih1, Foxp1, Mlec, Eif3l, Coro1c, Wbp11, Ccnf, Pld4, Tmpo, Ncapd2, Stt3b, Wwp1, Ucp2, Mef2a, Emp2, Nabp2, Tacc3, Scd2, Hnrnpa2b1, Arhgap17, Rps7, Atl3,
Nav1, Gna12, Tle5, Tulp4, Vps13c, Rrm2, Prkar1a, Tpt1, Rpl15-ps3, Anapc5, Incenp, Ncor1, Glg1, Pabpc1, Ftl1-ps2, Kif23, Tlr7, Cbr2, Lrrc8b, Cdk18, Uggt1, Ppp1r18, Flot2, Mcm3, Ivns1abp,
Clic1, Prelid1, Ptpra, Atp6v1a, Soat1, Man2b2, Lrp1, Nav2, B4galt1, Olfm1, Maz, Rpl28-ps1, Lgmn, Ccnd3, Cotl1, Pcbp2, P2ry6, Miga1, Hnrnpul1, Gm45234, Gnptab, mt-Atp6, mt-Nd4l, Rab31, Wipf1,
Scarb1, Got2, Brd4, Ran, Clptm1, Man1c1, Trpv2, Osbpl8, Adgre1, Raly, Tuba1c, Stom, Hsp90ab1, Cic, Hprt1, Rplp0, Npc1, Ap2b1, Rbbp7, Plod1, Wbp2, Nusap1, Cux1, BC005537

Study: GSE78209
